Gene list: Down-regulated Genes In Pons Of ATXN3-KI HOM Mice GSE117605
Species: Homo sapiens
Database: Enrichr library HDSigDB Human 2021
Study: GSE117605
Set type: gene signatures collected for Huntington's disease research
Resource: https://www.hdinhd.org/

Genes (1422):
ABCC2, ABCC9, ABHD14A, ABI3BP, ABRA, ACD, ACER2, ACOT13, ACTA2, ACTB, ADAM20, ADAMTS12, ADAMTS3, ADAMTS6, ADGRE2, ADGRE5, ADGRF5, ADGRL3, ADGRL4, ADGRV1, ADH1A, ADH1B, ADH1C, ADNP, AFF2,
AGBL1, AGPAT2, AJAP1, AKAP10, AKAP5, AKAP9, AKNA, ALAS1, ALAS2, ALG11, ALG3, ALKBH6, ALMS1, ALOX12B, AMD1, ANGPTL3, ANKDD1B, ANKEF1, ANKHD1, ANKHD1-EIF4EBP3, ANKIB1, ANKRD1, ANKRD12, ANKRD17, ANKRD34B,
ANKRD34C, ANO3, ANXA3, AOC3, APBB2, APC, APEX2, APOC1, APPL2, APRT, AQP11, ARFGEF3, ARG2, ARGLU1, ARHGAP21, ARHGAP25, ARHGAP6, ARHGEF33, ARHGEF39, ARID1A, ARID2, ARID5B, ARL8B, ARPP21, ASAP2,
ASCC3, ASH1L, ASPDH, ASTE1, ASXL3, ATAD2, ATAD2B, ATAT1, ATF2, ATG10, ATG12, ATN1, ATP10D, ATP11C, ATP13A5, ATP5IF1, ATP5PD, ATP8A2, ATR, ATRX, ATXN2, AXIN2, B9D2, BAMBI, BARHL2,
BASP1, BAZ1A, BAZ2B, BCL2L15, BCL6B, BDP1, BEX1, BEX2, BHLHA15, BICRA, BLM, BLOC1S1, BLOC1S4, BMI1, BMP2K, BMP7, BMPR2, BNC2, BOD1L1, BOLA3, BPTF, BRCA2, BRI3, BRWD3, BSN,
BTBD16, BTBD7, C2CD4D, C5AR1, C8G, CA4, CA7, CAAP1, CACNA1F, CACNG3, CALB1, CALCA, CALD1, CAMK2A, CAMK2N2, CAMK4, CAMTA1, CAPS2, CAPZB, CARD11, CARD19, CARMIL1, CARTPT, CASS4, CAT,
CATSPERE, CATSPERZ, CBFA2T3, CBL, CBLL1, CBLL2, CBLN3, CBR1, CCDC121, CCDC141, CCDC15, CCDC169, CCDC171, CCDC18, CCDC182, CCDC183, CCDC28B, CCDC59, CCDC60, CCDC66, CCDC74A, CCDC74B, CCER2, CCK, CCL11,
CCL13, CCL27, CCL8, CCND3, CCNK, CCSER1, CD180, CD209, CD24, CD248, CD28, CD300LD, CD300LF, CD33, CD68, CD79A, CD93, CDCA4, CDH12, CDH15, CDH3, CDK12, CDK2AP2, CDK6, CDKAL1,
CDKL5, CDR1, CEACAM1, CEACAM21, CEACAM5, CEACAM6, CEACAM7, CEBPD, CECR2, CENPF, CENPU, CENPV, CENPX, CEP112, CEP162, CEP290, CEP295, CEP295NL, CEP350, CEP72, CEP76, CEP85L, CES2, CFAP126, CFAP300,
CFAP46, CFAP47, CFAP69, CFP, CHCHD10, CHD7, CHERP, CHGA, CHIC1, CHN2, CIBAR2, CISD3, CKAP2L, CLCF1, CLDN4, CLEC10A, CLEC1A, CLOCK, CLTC, CMAHP, CMTM5, CMYA5, CNKSR2, CNOT3, CNOT4,
CNPY1, CNTLN, CNTN4, CNTN5, CNTN6, CNTNAP2, CNTNAP5, COMMD3-BMI1, COMTD1, COPS9, CORIN, CORO1B, CORO2B, CORO6, COX4I2, COX6A1, COX6C, COX7C, COX8A, CPA6, CPEB2, CPEB4, CR2, CRAMP1, CRAT,
CREB3L1, CREB5, CREBBP, CREG1, CRIP3, CRIPT, CRTAM, CRYAA, CRYAB, CSF2RB, CSMD1, CSMD2, CSMD3, CSNK2A2IP, CSNK2B, CST3, CTNNA3, CTXN3, CXCR1, CXCR2, CYB5R2, CYP24A1, CYSTM1, CYYR1, DALRD3,
DAP, DARS1, DCAKD, DCC, DCDC2B, DCDC2C, DCLRE1C, DCST1, DCTD, DCTPP1, DCXR, DDI1, DDT, DDTL, DDX3X, DDX3Y, DEF6, DEFB136, DEGS2, DENND1B, DENND4C, DEPDC1B, DESI1, DEXI, DGKA,
DGKH, DHDH, DHRS3, DHTKD1, DHX57, DIAPH3, DISP1, DLL4, DLX3, DLX6, DMD, DMRTB1, DMRTC1, DMRTC1B, DMXL2, DNAH11, DNAJC24, DNAJC4, DNTTIP2, DPAGT1, DPM3, DPYSL2, DRC4, DST, DTNB,
DUOXA1, DVL3, DYNLL1, DYNLRB1, DZIP1, EBF1, EFCAB5, EFCAB9, EFNA1, EFNA2, EGR1, EIF3K, EIF4EBP1, EIF5B, ELAVL4, ELF2, ELK4, ELOB, ELOF1, EMCN, EML5, ENG, ENTR1, EP300, EP400,
EPAS1, EPB41L4B, EPB41L5, EPHA6, EPHX3, EPHX4, EPSTI1, EPX, ERBIN, ERC1, ERC2, ERCC1, ESRP1, ESYT2, ETHE1, EVA1B, EVI2B, EXOC4, EXOC6, EXPH5, EZHIP, F2RL2, F8, FA2H, FAM124A,
FAM135A, FAM135B, FAM177A1, FAM178B, FAM186A, FAM193A, FAM221B, FAM227B, FAM228B, FAM50A, FAM89B, FANCM, FAR2, FAS, FASLG, FAT2, FAT3, FAT4, FAU, FBRSL1, FBXL16, FBXL22, FBXO4, FCER1G, FDX2,
FEM1A, FER, FGD4, FGF10, FHL2, FHL3, FIGN, FILIP1L, FLI1, FLT1, FMN1, FN1, FNDC1, FOXC1, FOXD1, FOXF1, FOXF2, FOXJ3, FOXN3, FOXQ1, FPR1, FSTL4, FTH1, FUT9, FXYD2,
FXYD5, FYB2, FZD3, G6PC3, GAB3, GABBR2, GABRA6, GABRB1, GABRD, GABRG3, GABRR2, GADD45GIP1, GAL, GAMT, GAS2L3, GATAD2B, GCM1, GCNT7, GDE1, GDF10, GFY, GIGYF2, GIMAP6, GIMAP8, GIN1,
GINS2, GJA1, GLCCI1, GLI3, GLIS1, GLIS3, GNAI2, GNAS, GNAT1, GNAZ, GNG13, GNG3, GNG5, GNG5B, GOLGB1, GOLM2, GP1BB, GPC6, GPER1, GPR139, GPR151, GPR152, GPR171, GPR183, GPR4,
GPR63, GPR75, GPR82, GPR88, GPRIN3, GPS2, GPX3, GRIK2, GRIN2A, GRIN2B, GRINA, GRK1, GRN, GRP, GRPR, GSDMA, GSTA1, GSTA2, GSTA3, GSTA5, GSTP1, GUCY1A2, GYPA, GYPB, GYPE,
H1-3, H1-4, H2AC18, H2AC19, H2AC20, H2AC4, H2AC8, H2BC10, H2BC11, H2BC13, H2BC21, H2BC4, H2BC5, H2BC6, H2BC7, H2BC8, H3C13, H3C14, H3C15, HACD1, HAS2, HBA1, HBA2, HCFC1, HCFC1R1,
HCN1, HCN4, HDAC9, HECW1, HELZ, HERPUD2, HES3, HGS, HIF1A, HIGD1B, HIPK2, HIVEP1, HIVEP3, HLX, HMCN1, HMGA1, HMGCS1, HNF1B, HOXB6, HOXB7, HPCAL1, HPGD, HRCT1, HS6ST3, HSD11B2,
HSD17B2, HSD3B1, HSD3B2, HSPB1, HSPB6, HSPB7, HTR2A, HTR2B, HTR5A, HYDIN, HYKK, IBSP, ICAM2, IDH3G, IDO2, IDUA, IER5L, IFITM1, IFITM10, IFITM2, IFITM3, IFT20, IFT43, IFT70A, IFT70B,
IGF2BP3, IGFBP7, IGFLR1, IGSF9B, IL16, IL18, IL18BP, IL2, IL20RB, IL2RG, IL33, IL36G, INKA1, INO80D, IQCJ, IQCK, IQSEC1, IRF6, IRS1, ISCU, ITGA1, ITGBL1, ITPR1, ITPR2, JMJD1C,
KALRN, KANSL1L, KCNA2, KCNB2, KCNG1, KCNG3, KCNH5, KCNH7, KCNIP3, KCNJ16, KCNJ3, KIAA1549L, KIF24, KLF12, KLF2, KLF3, KLF5, KLF6, KLHL10, KLHL17, KLK6, KMT2A, KMT2C, KMT2E, KMT5A,
KNL1, KRT28, KRTCAP2, KTN1, LAMA4, LAMP2, LBHD1, LCA5L, LCOR, LCP2, LEF1, LENG9, LEO1, LGALS9, LGALS9B, LGALS9C, LIN54, LINGO2, LMO2, LNPEP, LPP, LRBA, LRCH3, LRP1B, LRRC17,
LRRC18, LRRC19, LRRC7, LRRC75A, LRRIQ1, LRTM1, LSM1, LSM2, LSM7, LTBP2, LXN, LY6G6E, LY6G6F, LY96, LYRM1, LYSMD2, LYST, MACF1, MAGEB16, MAGI2, MAL, MALSU1, MAML2, MAML3, MAMLD1,
MAP1B, MAP3K7CL, MAP3K8, MAPK6, MARCHF11, MAST4, MBD5, MCAM, MCC, MCIDAS, MCMBP, MDGA2, MECOM, MED26, MED29, MEGF11, MEST, METTL21C, METTL21EP, METTL23, METTL27, MFAP3, MGMT, MICAL2, MICALL2,
MIOS, MISP3, MKI67, MLIP, MMAA, MMACHC, MMP13, MMRN2, MNDA, MORC2, MORN2, MPC2, MPIG6B, MPP4, MRPL30, MRPL34, MRPL54, MRPS15, MRPS2, MRPS24, MRTFB, MS4A4A, MS4A4E, MS4A6A, MS4A6E,
MSH5, MT-CO2, MT-CYB, MT-ND2, MT-ND4L, MT-ND5, MT-ND6, MT1X, MT2A, MTCL2, MTFR2, MTRFR, MTX1, MUC6, MUCL3, MYBPC3, MYH11, MYH7, MYH9, MYL9, MYLK, MYLK4, MYO16, NAA38, NAALAD2,
NAB1, NASP, NAT8, NAT8B, NAV2, NBEA, NBEAL1, NCAM1, NCOA1, NCOA6, NCOR1, NCOR2, NDNF, NDST2, NDST3, NDST4, NDUFA12, NDUFAB1, NDUFAF4, NDUFAF6, NDUFB8, NDUFC1, NDUFS7, NDUFS8, NDUFV3,
NEB, NEDD9, NEFH, NEFM, NETO2, NEUROD1, NEUROD2, NEXN, NF1, NFAT5, NFATC3, NFIA, NFIX, NFKBIB, NFKBID, NHLRC4, NIPBL, NKAIN3, NLGN1, NMRK1, NOSTRIN, NOTUM, NPAS2, NPAS3, NPAT,
NPY, NR2F1, NR4A1, NR4A2, NRG1, NRG3, NRK, NRN1L, NRXN1, NRXN3, NSMCE4A, NT5DC2, NTM, NTSR1, NTSR2, NUFIP2, NUP214, NUP43, NUP93, NUP98, NXPE2, OCSTAMP, OLIG2, ONECUT1, ONECUT2,
ONECUT3, OPN4, OPRM1, OPTC, OR10H1, OR10H2, OR10H5, OR51E1, OR52W1, ORC6, OSCAR, OSMR, OTOS, OVOL1, P2RY14, P4HA3, PABPC1L, PABPC5, PACC1, PAIP2, PALLD, PALM2AKAP2, PALMD, PARD3B, PAX8,
PCBD2, PCBP3, PCDH11X, PCDH11Y, PCDH18, PCDH9, PCDHA6, PCDHA7, PCDHA8, PCDHA9, PCDHB10, PCDHB11, PCDHB12, PCDHB13, PCDHB5, PCDHB6, PCDHB7, PCDHB8, PCDHB9, PCDHGA7, PCDHGB1, PCDHGB8P, PCGF6, PCLAF, PCLO,
PCM1, PCNT, PCP2, PDAP1, PDE3A, PDE5A, PDE6A, PDE6G, PDE6H, PDE8A, PDGFA, PDS5A, PDZD9, PEAK1, PENK, PF4, PF4V1, PGLYRP1, PHF14, PHF21B, PHF6, PHYKPL, PIBF1, PIK3C2A, PIK3R5,
PLA2R1, PLAC9, PLCB4, PLEC, PLEKHA5, PLEKHN1, PLP1, PLPP3, PMP22, PMS1, PNPLA2, PODXL, POGZ, POLQ, POLR1G, POLR2A, POLR2C, POLR2I, POM121, POM121B, POM121C, POU3F2, POU5F1, POU5F1B, POU6F2,
PP2D1, PPARGC1A, PPARGC1B, PPBP, PPDPF, PPFIA2, PPP1R17, PPP1R1A, PPP3R2, PRADC1, PRDM5, PRDM7, PRDM8, PRDM9, PRELID1, PRICKLE4, PRKAG3, PRKDC, PRL, PROCR, PROM1, PROSER1, PRPF40A, PRR15L, PRR36,
PRRC2C, PRXL2A, PSG1, PSG3, PSG4, PSG6, PSG7, PSG8, PSG9, PSMG4, PTCHD1, PTCHD4, PTGDS, PTPN22, PTPRB, PTPRD, PTPRM, PTPRQ, PTRHD1, PWWP2A, PYHIN1, PYY, PYY3, QKI, QRICH1,
QSER1, R3HDM1, R3HDM2, RAB4A, RAB5IF, RAB7B, RAD50, RAD52, RAD54L, RAD9B, RADIL, RALGAPA1, RAMP2, RANBP17, RANBP9, RAPH1, RAPSN, RARA, RASGEF1B, RBIS, RBM14, RBM14-RBM4, RBM33, RBM38, RBM4,
RBPMS2, RDH5, REEP6, REL, RERE, RESF1, RET, REV1, REV3L, RFC5, RFX7, RGS1, RGS19, RGS5, RIC8B, RIF1, RIMS2, RNF111, RNF180, RORB, RP9, RPL10A, RPL14, RPL18A, RPL19,
RPL21, RPL27, RPL28, RPL37, RPL4, RPP40, RPRD2, RPS19BP1, RPS20, RPS27L, RPUSD1, RRAS, RRBP1, RREB1, RTCA, RTL1, RTL8A, RTL8B, RTL8C, RTN4R, RTP3, RUMY1, RUMY2, RUMY3, RUMY4,
RUNX1T1, RUNX2, RYR1, S100A11, S100A8, SACK1D, SAG, SAP130, SAP25, SAP30L, SATB2, SCAND1, SCAPER, SCG5, SCMH1, SCML2, SCN2A, SCN8A, SCX, SEC11C, SEC24A, SEC24B, SELENOF, SELENOM, SELP,
SELPLG, SEMA6A, SEPTIN1, SERPINA10, SERPINB1, SERTM2, SETD2, SETDB2, SFR1, SFRP5, SGCD, SH2B3, SH2D3C, SH3BGRL3, SH3PXD2B, SH3RF3, SHANK1, SHANK2, SHC3, SHISA7, SHPRH, SHROOM4, SI, SIGLEC1, SIGLEC24P,
SIGLEC6, SIGLECL1, SIMC1, SIPA1L3, SKA3, SLAIN1, SLC13A1, SLC19A3, SLC22A8, SLC26A1, SLC26A3, SLC29A3, SLC35F4, SLC38A12, SLC38A6, SLC5A12, SLC60A2, SLC6A20, SLC7A15P, SLC8A1, SLCO1B1, SLCO1B3, SLCO1B7, SLCO6A1, SLITRK3,
SLURP1, SLX4, SMAD4, SMAP1, SMARCA1, SMC3, SMIM29, SMPX, SMTN, SNAI2, SNAP91, SNAPC3, SNED1, SNTG1, SORBS2, SOX12, SOX18, SOX7, SP100, SP110, SP140, SP140L, SP2, SPACA6, SPAG17,
SPATA31D1, SPATA31D3, SPATA31F3, SPATA7, SPATA9, SPTA1, SRCAP, SRGAP1, SRGN, SRM, SRRM2, SRSF12, SS18L2, SSC5D, ST6GALNAC2, STAC3, STAP2, STARD6, STK10, STK3, STK32A, STRN3, STX19, SVEP1, SWT1,
SYCP2, SYN1, SYN3, SYNE1, SYNE2, SYT10, TAC3, TACR1, TAF9, TAGLN2, TANC2, TAOK1, TAS1R3, TAS2R4, TASL, TBC1D19, TBC1D8, TBCK, TBXA2R, TCEA3, TCF7, TCP11L1, TCTN1, TEDDM1, TEK,
TENM4, TENT2, TENT5C, TET1, TET2, TEX15, TEX47, TFAP2A, TFG, TG, TGFA, THOC2, TIMM8B, TIRAP, TLCD2, TLCD3A, TM2D1, TM4SF20, TMA7, TMA7B, TMEM108, TMEM150A, TMEM150B, TMEM160, TMEM254,
TMEM258, TMEM35B, TMEM45A, TMEM60, TMEM86B, TMOD1, TMPRSS15, TMSB10, TNFRSF25, TNFSF13B, TNS2, TOMM6, TP53BP2, TPM2, TPP2, TRAM2, TREX1, TRIM40, TRIM59, TRIOBP, TRMT112, TRMT1L, TRNP1, TRPC5, TRPC6,
TRPM6, TRPV3, TSPAN18, TSPEAR, TSR3, TTC9B, TTLL1, TTN, TUBGCP2, TXLNG, TYMP, TYMS, TZMP1, UBA52, UBALD1, UBB, UBC, UBE2E1, UBE3D, UBN2, UIMC1, UNC13D, UNC79, UNC80, UPF2,
UPF3B, UQCR10, UQCRB, USF3, USH2A, USP2, USP50, UTP14A, UTP14C, VAX2, VCAN, VEGFB, VEZF1, VIP, VKORC1, VPS13B, VPS13C, VPS25, VPS37A, VSIG8, VSTM4, WASL, WBP1, WDCP, WDR31,
WDR44, WDR89, WFIKKN1, WHAMM, WIPF3, WNK1, WWTR1, XKR4, XKR6, XKRX, XPA, XPR1, YBX3, YIF1B, YLPM1, YPEL3, ZBED6, ZBTB20, ZBTB6, ZC3H14, ZC3H6, ZCRB1, ZDBF2, ZDHHC21, ZDHHC22,
ZEB1, ZFHX3, ZFHX4, ZFP14, ZFP2, ZFP36L2, ZFP37, ZFR, ZGRF1, ZIC5, ZKSCAN1, ZMAT1, ZMIZ1, ZMYM2, ZNF107, ZNF117, ZNF136, ZNF182, ZNF208, ZNF235, ZNF267, ZNF274, ZNF280C, ZNF287, ZNF292,
ZNF333, ZNF362, ZNF382, ZNF398, ZNF407, ZNF418, ZNF436, ZNF438, ZNF454, ZNF473, ZNF488, ZNF490, ZNF493, ZNF511, ZNF526, ZNF541, ZNF580, ZNF592, ZNF595, ZNF600, ZNF608, ZNF609, ZNF644, ZNF652, ZNF708,
ZNF711, ZNF716, ZNF718, ZNF726, ZNF728, ZNF729, ZNF732, ZNF746, ZNF750, ZNF780A, ZNF784, ZNF800, ZNF804A, ZNF804B, ZNF865, ZNF880, ZNF90, ZNF91, ZNF99, ZNRF3, ZSCAN2, ZXDC
